Gene set: DUOXA2
Species: Homo sapiens
Database: Harmonizome dataset LINCS L1000 CMAP CRISPR Knockout Consensus Signatures
Link: https://ncbi.nlm.nih.gov/gene/405753
Set type: gene perturbation
Association: gene-gene associations by differential expression of gene A following perturbation of gene B
Measurement: gene expression by L1000 assay

Increased expression (250):
OLFM4, SLC5A6, LGALS13, TMEM158, HBB, SKIC8, CKS2, PLN, FABP1, EIF5, POLE2, TXNDC9, AKAP7, PTTG1, JCHAIN, FAM162A, DEFA6, MAP7, DCK, AMD1, NTS, CXCL12, SFRP1, CEACAM5, CLCA1,
DEFA5, COMMD8, IGFBP2, BIRC5, DCXR, NRGN, DNAJA3, ADAMDEC1, REG3A, TFPI, CXCL14, GINS1, CIAO3, TMX1, BCL11A, NRN1, CD48, HOPX, CCNB1, CARHSP1, S100A7, S100A9, CD200, IL13RA2, LSM5,
MDFIC, RPA3, FABP6, PSMD10, ITGAE, SEC23A, MAD2L1, GGH, RAD23B, IMPA2, DPEP1, STOM, S100A8, TMEM14B, SIVA1, DLGAP5, SPARC, TSPAN6, ECI2, F12, LSM2, MMP12, PCLAF, AK4, COPS4,
NDUFA7, CDC20, CRYL1, CMPK1, NUP37, CENPU, REG1A, NDN, GPA33, DNASE1L3, PIN1, KLRB1, SPINK4, GCH1, PCSK1, IDH2, PRDX4, AMACR, VBP1, AKR1B10, CNIH1, MUC2, REG1B, TMT1A, TXNIP,
AKR7A3, LMNB1, HMMR, THOC7, PEX3, GTPBP8, GSTO1, CD2, EAF2, GZMB, NUSAP1, CST3, RPS4Y1, CLEC2B, ACE2, GZMK, MRPL39, SLC3A1, SPINT2, LYZ, SLC37A4, IGFBP5, RCN2, NMU, SELENOP,
SULT1B1, ITGB3BP, ESD, SPINK5, VRK1, RPP40, COMMD10, TENT5C, SF3B5, AKR7A2, CDCA4, PCP4, SUCLG1, E2F2, KRCC1, SNRPG, BCL11B, ALDH3A2, CSTA, NPY, ATRAID, ATP10B, CD27, OIP5, PLOD2,
SELENOT, PPA2, FRZB, CDKN3, MCM6, SSX2IP, RLIG1, CCNG1, NPM3, NDUFB5, TSNAX, GCA, FYB1, SERPINE2, PSMA3, STXBP2, PLS3, TMEM38B, NHS, CPVL, PSIP1, PI3, GNG10, HPF1, IL18RAP,
CDK1, NDUFB6, GET3, NDUFB1, GYPC, PRMT1, LSM7, RNF130, CETN2, SERPINB9, MME, PSMA2, TRMT2B, STAT3, DUOX2, DYNLT1, CCNA2, ACP3, APIP, LAGE3, ATF1, PSMB3, RPL36, SEPHS1, FAM171A1,
COX7B, S100A12, RPS17, HADHA, MCUB, RPS5, SLC35A5, TMEM106B, CRIP2, RBX1, KHK, LBR, DNTT, NSL1, SPCS1, GNG11, ASH2L, MRPL42, DUT, DPYSL3, PFKL, MAT2B, PRKACB, RFC3, HSBP1,
RNASEH2A, BCL2A1, NEK2, LSM3, CHST2, AXL, ADH5, PPP2R5C, PRMT2, AKR1A1, TMEM50B, CCR2, UQCR11, F2R, SLC35A3, MEN1, FBXO5, ALDH1A1, DHFR, DHCR7, NUCKS1, ATP11B, ELOVL6, DAZAP2, COQ2

Decreased expression (249):
HSPA1A, SPRED2, NFATC3, ASS1, MX1, KRT14, PEG10, ISG15, RGCC, IFIT1, STC2, ASNS, INHBB, IFI44L, KRT17, IFI6, SLC7A11, MVP, WDR7, PIP, MGLL, OXTR, CHAC1, CYP4B1, NR4A2,
G0S2, VEGFA, SCGB2A1, SCGB2A2, SIK1, HMOX1, CRABP2, AMOTL2, DNAJB2, CDKN1A, CYP1B1, UCP2, INPP4B, POSTN, IRS1, CP, MYOF, IGF1R, AQP3, ABCC3, GAREM1, YTHDF1, IFI27, RTN2, ANO1,
TENT5A, SOX9, MET, XIC, SLC2A6, CCN2, MLPH, LAMB3, GOLGA8A, PAN2, IER5, SIRT3, PLK2, PODXL, FAIM, SCGB1D2, TIPARP, KRT7, KLF6, TNNC1, PLAAT3, EGR2, SERPINB2, IRS2, DOCK9,
ADO, EGFL6, MEIS1, EGR1, FTH1, BIK, INAVA, NARS1, ACTA2, SLPI, NCALD, ACTA1, IGF2BP3, PAPSS2, SQSTM1, WDR19, SLC39A6, SPATS2L, ACSL1, CRYAB, TAOK3, MYC, KLHDC10, ADAR, SLC7A5,
CXCL8, BHLHE41, SERTAD2, RELB, AKAP9, TRIB3, TUFT1, RGS16, ARHGEF7, HSPA5, SLC3A2, CFB, TACSTD2, DMXL2, PIEZO2, LAMC2, HSPA9, LARP1, ANKRD11, SEC14L1, ADCY1, PPFIA1, S100A11, ZCCHC2, UCHL1,
LGALS3BP, KLHL41, PTN, APOD, HSPA6, CLIP2, TMPRSS4, NEFH, SIK3, FAM110B, COL16A1, BCAT1, SPATA20, OSBPL9, GRAMD2B, NAV3, ZIC1, DNAJC2, GADD45A, NPC1, RASGRP3, SLC2A10, CTSA, DDX21, LAMP1,
FN1, PKD1P1, NCOR2, RHOBTB3, LYPD1, PARP12, ITPRID2, ADGRG2, NUPR1, IGF2R, CDK5RAP3, DDAH1, NBPF10, MUC16, CNOT4, PHLDA1, WASL, ANXA9, MEIS2, MNT, PBX3, IRF9, SERPINH1, CKM, PLXNA1,
IFRD1, NPIPA1, TPP1, MYO6, PDZD2, TES, IFI44, PLXNB2, SMURF1, SPP1, CHD4, TNFRSF10B, PPP1R15A, TFPI2, TGFBI, MATN2, UBR4, NXF1, TWIST1, MAP1B, TNNT1, TAGLN, SPRY4, MYH9, SPRY1,
ATF4, NUAK1, ZYX, RALBP1, SAMD9, OAS1, FZD2, ALAS1, RTN3, JMJD6, BRD4, SUPV3L1, DST, UBE3B, PABPC4, SLC7A1, TTC39A, ARHGEF2, MPPED2, OAS2, PLOD3, MAOB, PRRC2C, ADAM8, USP47,
PDE4DIP, MT1M, NEU1, SLC16A6, TPBG, ZBED2, HIP1, ESYT1, OSBPL2, ATP2A2, EIF6, ZMAT3, PFKFB3, CCDC93, ZNF281, TP53BP2, PCOLCE, TRIB1, MBOAT7, GSDME, SH3BP4, NCOA3, TTN, SCUBE2
